Organism: Homo sapiens
Source: Harmonizome dataset LINCS L1000 CMAP CRISPR Knockout Consensus Signatures
Set type: gene perturbation
Association: gene-gene associations by differential expression of gene A following perturbation of gene B
Measurement: gene expression by L1000 assay

Increased expression (249):
CYP4B1, ZBTB18, NEFH, ACSL1, PMP22, MYBPC1, DHCR24, HSPB8, RNASE1, FBLN1, NIBAN1, LEPR, CTSZ, MT1M, CSGALNACT1, TARP, GPM6B, TNFAIP6, TGFBI, CPA3, STK26, NDNF, TXNDC9, TTC39A, LIMCH1,
TPSAB1, PPP1R3C, CCP110, TSPAN13, LAMP5, CFH, RTN2, ADIRF, AZGP1, C1QB, CLU, CYP1B1, APOD, F13A1, SRD5A1, ACTC1, SACS, TGM2, GNG11, CYP2B6, CCL13, SERPING1, SEPTIN10, ELN, BIN1,
LAMP3, MGLL, NOTCH2, IGFBP6, RPS6KA2, MET, PIP, CELF2, LSM5, NNMT, CTNNAL1, CCN3, CHI3L1, IL13RA2, MFHAS1, FSTL1, APLP2, DYNLL1, SYBU, TTN, TNS1, FGF13, PENK, CHRDL1, CACNA2D2,
ABHD3, CCL2, LGALS1, ACKR1, CHI3L2, SLN, COL14A1, P3H2, THBS4, DAPK1, VWF, MB, TOB1, CD163, CKM, SECISBP2L, IL7R, PLAAT3, PLIN2, SUB1, SLC7A8, STC2, SDC2, CAV1, SAMSN1,
TNNC2, DDAH1, PCSK5, CEACAM6, ZNF423, DNAJB6, TMSB15A, ACTA1, HPGD, QKI, TNNC1, ZBTB16, CFD, CIT, ELAPOR1, KLHL41, LY96, TMED5, CH25H, TYROBP, TNFAIP8, PLK2, SPINT2, CDC42EP4, RBM47,
GSTA4, MELK, ANK2, NFATC3, AGPAT5, ATP8A1, TM4SF1, EMP3, TSPYL5, SLC30A1, PTP4A2, GOLM1, MTCL1, MAD2L1, MALL, HEATR1, SCGB1A1, C1GALT1C1, ENPP4, FUT8, FCER1A, CD320, MID1IP1, PGC, MYL2,
ADRB2, SFTPD, LTF, DPYSL2, LAMP2, NINJ2, FGFR1, PCDH17, TARS1, NXT2, MOCOS, IGFBP4, RNF6, RERE, ANKRD10, RGL1, GOLIM4, KRT18, SERPINE2, MMP2, ITGBL1, CCDC92, MYB, LAMP1, FCGR3B,
NLGN4X, ELOVL5, PDGFRL, MDFIC, COL4A2, GSPT2, TNS3, STAG2, MLLT11, ARHGAP29, CEP15, WWTR1, BIRC2, MYL1, ALOX15B, FKBP1B, KCTD9, PROS1, ABCA3, SPP1, SPON2, SAP30, MYH2, GPC4, C1QA,
FNBP1, NIT1, PITX3, SUCO, PBK, DIO2, RNF19B, TRIB3, CRISPLD2, ENPP2, ARL4A, NPM3, MCTP1, ITGAM, SLC7A11, LEF1, PKIA, LPCAT1, ADCY7, MRPS2, JCHAIN, AKAP8, GLS, SMS, EMP1,
GNG12, SOX9, PDGFC, CXCL13, HMGCS1, CSF2RB, SIAH2, P2RX1, ALDH2, SLC1A3, CACYBP, RAB8A, CDC42EP3, SC5D, CLEC3B, MBNL1, ADGRG2, STK17A, MNDA, TFPI, HOPX, TSPAN6, NKX3-1, SPRY2

Decreased expression (250):
COG7, CAMK2N1, GNAS, SCGB2A1, DMTF1, NPIPB3, IKBKE, FCGBP, VNN1, THBS2, MYH10, ID3, CDCA4, PCK1, CPE, MAL, MUC16, TKTL1, PI3, ACTG2, LCN2, SNHG32, MUC5AC, BPHL, ADAM28,
RARRES1, S100A7, C3, SLC6A14, POSTN, SLC25A13, HSD11B2, KRT6A, BBOX1, KRT17, AHCY, SERPINA5, ZNF721, GTF2H3, CXADR, PLAT, IVNS1ABP, SPRR1B, MRPS16, MGMT, CA2, AMIGO2, SLPI, GRB7, KRT16,
S100A8, LEFTY1, CHST15, CRELD2, ACTA2, PEG3, GCH1, BAMBI, MUC2, ETFB, ZNF91, ZNF331, CDC20, NVL, TFF1, MPHOSPH8, SERPINB5, THBS1, MMP9, CALD1, KLK10, UBE2G2, FRMD4B, S100A14, ODC1,
PRAME, SH3TC1, SLC2A10, AKR1B10, ASRGL1, CPNE1, IFRD2, ATP8B1, HAL, UGT2B17, EDN1, ZNF160, GAPDH, CLCA1, PRR11, HAMP, NARS2, DSP, FAM162A, COG2, MIS18A, KRT5, F2RL1, PRSS21, BHMT,
ECM1, U2AF1, CCNI, PRODH, CLDN7, S100A9, ENPEP, CIAO3, RAB25, CAST, CYP3A5, TRAF4, RPL14, RPS9, FABP1, TMPRSS4, HTRA1, GBA3, ADH1C, CLDN10, MEIS1, PTTG1, EIF5A, G6PC1, PAK1,
GMDS, TRIM29, LPP, COL7A1, CGGBP1, NXT1, IMPDH2, PAH, LZTS3, YWHAZ, S100P, HTR2B, AKAP9, MAGEA3, RGS10, LETMD1, PURA, PARD3, GATA6, PEG10, PLPBP, ASB13, SLC25A6, C7, MUC4,
PLLP, RPS14P3, TXNIP, ATP6V1B1, SCG5, GSTM3, RPN2, C14orf132, MYRF, CALML5, MMP11, VDAC2, NUAK1, CD27, TMEM50B, COX4I1, LGALS2, CNN1, ADM, EIF3I, IER2, BEX4, SNAI2, MSLN, MLXIP,
STAG3, MRC2, KIF3B, SPRR1A, EEF1B2, CAPN3, SULF1, SUGCT, CLNS1A, KLF3, HSP90B2P, DCAF7, DIPK1A, F3, L1CAM, EYA2, GRK2, PIGP, ADAMDEC1, PSMA7, KLK8, CCNE1, KLK7, GSDMB, FERMT1,
AAMDC, SCGB1D2, ALG8, JUP, EIF4A1, FGFBP1, ABCG1, BTG3, PBLD, SKAP2, DNAJC12, GLI3, SDF2L1, USP9Y, ATP5F1C, FBXO21, PCNA, CD48, SLC12A1, LINC00623, ARID4A, NELFCD, MUC5B, LIMD2, FMO1,
DDX39A, COPS6, RELB, TFDP1, LGALS4, PPIF, COL10A1, RFNG, TRMT2B, MBD2, IL17RB, ISYNA1, SGCG, GART, CLIC3, NFKB1, IL1RN, EEF2, CSNK2B, MXRA5, QRSL1, KLK5, MRPL3, SS18L1, ENPP1

Set: PRKAR2A
protein kinase, cAMP-dependent, regulatory, type II, alpha. cAMP is a signaling molecule important for a variety of cellular functions. cAMP exerts its effects by activating the cAMP-dependent protein kinase, which transduces the signal through phosphorylation of different target proteins. The inactive kinase holoenzyme is a tetramer composed of two regulatory and two catalytic subunits. cAMP causes the dissociation of the inactive holoenzyme into a dimer of regulatory subunits bound to four cAMP and two free monomeric catalytic subunits. Four different regulatory subunits and three catalytic subunits have been identified in humans. The protein encoded by this gene is one of the regulatory subunits. This subunit can be phosphorylated by the activated catalytic subunit. It may interact with various A-kinase anchoring proteins and determine the subcellular localization of cAMP-dependent protein kinase. This subunit has been shown to regulate protein transport from endosomes to the Golgi apparatus and further to the endoplasmic reticulum (ER). [provided by RefSeq, Jul 2008] (NCBI Entrez Gene Database, 5576)
Link: https://ncbi.nlm.nih.gov/gene/5576
